BRD-A43155244_-666_HT29_6.0_h_10.0_um
Homo sapiens, Harmonizome dataset LINCS L1000 CMAP Signatures of Differentially Expressed Genes for Small Molecules

Set type: small molecule perturbation
Association: gene-small molecule associations by differential expression of gene following small molecule perturbation
Measurement: gene expression by L1000 assay

Increased expression (113):
- 1060P11.3
- ABHD3 (abhydrolase domain containing 3, phospholipase)
- ADM (adrenomedullin)
- AKR1C1 (aldo-keto reductase family 1 member C1)
- AKR1C2 (aldo-keto reductase family 1 member C2)
- ANKRD10 (ankyrin repeat domain 10)
- ARC (activity regulated cytoskeleton associated protein)
- ARL4C (ARF like GTPase 4C)
- ATF3 (activating transcription factor 3)
- BAG3 (BAG cochaperone 3)
- BTG3 (BTG anti-proliferation factor 3)
- CADM1 (cell adhesion molecule 1)
- CBR3 (carbonyl reductase 3)
- CD163 (CD163 molecule)
- CDKN1A (cyclin dependent kinase inhibitor 1A)
- CFB (complement factor B)
- CHI3L1 (chitinase 3 like 1)
- CHIC2 (cysteine rich hydrophobic domain 2)
- CHORDC1 (cysteine and histidine rich domain containing 1)
- CHST15 (carbohydrate sulfotransferase 15)
- COL1A2 (collagen type I alpha 2 chain)
- COL6A2 (collagen type VI alpha 2 chain)
- CSRP2 (cysteine and glycine rich protein 2)
- CYB5R1 (cytochrome b5 reductase 1)
- DDIT4 (DNA damage inducible transcript 4)
- DLX2 (distal-less homeobox 2)
- DNAJA1 (DnaJ heat shock protein family (Hsp40) member A1)
- DNAJB1 (DnaJ heat shock protein family (Hsp40) member B1)
- DNAJB4 (DnaJ heat shock protein family (Hsp40) member B4)
- DNAJB9 (DnaJ heat shock protein family (Hsp40) member B9)
- ECM1 (extracellular matrix protein 1)
- EIF1 (eukaryotic translation initiation factor 1)
- EIF5A (eukaryotic translation initiation factor 5A)
- ELOVL5 (ELOVL fatty acid elongase 5)
- EPHX1 (epoxide hydrolase 1)
- FHL2 (four and a half LIM domains 2)
- FN1 (fibronectin 1)
- FOSL1 (FOS like 1, AP-1 transcription factor subunit)
- FTH1 (ferritin heavy chain 1)
- GADD45A (growth arrest and DNA damage inducible alpha)
- GADD45B (growth arrest and DNA damage inducible beta)
- GAL (galanin and GMAP prepropeptide)
- GLUL (glutamate-ammonia ligase)
- GPM6B (glycoprotein M6B)
- GSTM3 (glutathione S-transferase mu 3)
- H1-2 (H1.2 linker histone, cluster member)
- H2BC12 (H2B clustered histone 12)
- H2BC12L (H2B clustered histone 12 like)
- HERPUD1 (homocysteine inducible ER protein with ubiquitin like domain 1)
- HMOX1 (heme oxygenase 1)
- HSP90AA1 (heat shock protein 90 alpha family class A member 1)
- HSP90AB1 (heat shock protein 90 alpha family class B member 1)
- HSPA1A (heat shock protein family A (Hsp70) member 1A)
- HSPA5 (heat shock protein family A (Hsp70) member 5)
- HSPA6 (heat shock protein family A (Hsp70) member 6)
- HSPA8 (heat shock protein family A (Hsp70) member 8)
- HSPH1 (heat shock protein family H (Hsp110) member 1)
- IER5 (immediate early response 5)
- IFI27 (interferon alpha inducible protein 27)
- IFI6 (interferon alpha inducible protein 6)
- IFRD1 (interferon related developmental regulator 1)
- IGHD (immunoglobulin heavy constant delta)
- IGKC (immunoglobulin kappa constant)
- IGKV1-5 (immunoglobulin kappa variable 1-5)
- IGKV4-1 (immunoglobulin kappa variable 4-1)
- IGL (immunoglobulin lambda locus)
- IGLJ3 (immunoglobulin lambda joining 3)
- INSIG1 (insulin induced gene 1)
- ISG15 (ISG15 ubiquitin like modifier)
- JCHAIN (joining chain of multimeric IgA and IgM)
- JUN (Jun proto-oncogene, AP-1 transcription factor subunit)
- KLF10 (KLF transcription factor 10)
- KLF4 (KLF transcription factor 4)
- LDLR (low density lipoprotein receptor)
- LEF1 (lymphoid enhancer binding factor 1)
- LOC100505650
- MAFB (MAF bZIP transcription factor B)
- MAP1LC3B (microtubule associated protein 1 light chain 3 beta)
- MCL1 (MCL1 apoptosis regulator, BCL2 family member)
- MEF2C (myocyte enhancer factor 2C)
- MT1F (metallothionein 1F)
- MT1M (metallothionein 1M)
- MT1X (metallothionein 1X)
- MTSS1 (MTSS I-BAR domain containing 1)
- NBPF10 (NBPF member 10)
- NQO1 (NAD(P)H quinone dehydrogenase 1)
- NXF1 (nuclear RNA export factor 1)
- ORM1 (orosomucoid 1)
- PDGFRA (platelet derived growth factor receptor alpha)
- PHLDA1 (pleckstrin homology like domain family A member 1)
- PHLDA2 (pleckstrin homology like domain family A member 2)
- PLIN2 (perilipin 2)
- PLPP3 (phospholipid phosphatase 3)
- PMAIP1 (phorbol-12-myristate-13-acetate-induced protein 1)
- POPDC3 (popeye domain cAMP effector 3)
- PPP1R15A (protein phosphatase 1 regulatory subunit 15A)
- PPP1R3C (protein phosphatase 1 regulatory subunit 3C)
- RHOB (ras homolog family member B)
- RRAD (RRAD, Ras related glycolysis inhibitor and calcium channel regulator)
- SAT1 (spermidine/spermine N1-acetyltransferase 1)
- SCGB2A1 (secretoglobin family 2A member 1)
- SERINC5 (serine incorporator 5)
- SERPINB2 (serpin family B member 2)
- SERPINH1 (serpin family H member 1)
- SLC2A3 (solute carrier family 2 member 3)
- SOCS2 (suppressor of cytokine signaling 2)
- SQSTM1 (sequestosome 1)
- TRIB1 (tribbles pseudokinase 1)
- TXNRD1 (thioredoxin reductase 1)
- UCHL1 (ubiquitin C-terminal hydrolase L1)
- UGDH (UDP-glucose 6-dehydrogenase)
- VSIG4 (V-set and immunoglobulin domain containing 4)
- YWHAZ (tyrosine 3-monooxygenase/tryptophan 5-monooxygenase activation protein zeta)

Decreased expression (42):
CANT1, RELN, TESC, ATP1B1, ZNF185, PPARG, GMDS, TFF1, NUDT4, MRPS16, TOP2A, RRS1, IER3, MGLL, GBP1, PLK1, TSPAN8, DKC1, NSDHL, CTSH, CTSC, SUV39H1, ATP5ME, GOLGA8A, ANP32A,
PLPP2, CYP3A5, ARL6IP5, PRSS2, COX17, TNC, B3GNT1, NME4, TGFBR2, CXCL1, MYC, NFIB, ATP8A1, CDC25B, TM4SF1, KRT20, BMP4
